Organism: Homo sapiens
Source: Harmonizome dataset Tahoe Therapeutics Tahoe 100M Perturbation Atlas
Set type: drug perturbation
Association: gene-drug perturbation associations by differential expression of gene following drug perturbation
Measurement: gene expression by RNA-seq

Increased expression (100):
- HSP90B1 (heat shock protein 90 beta family member 1)
- MBNL2 (muscleblind like splicing regulator 2)
- DSCAM (DS cell adhesion molecule)
- LMO7 (LIM domain 7)
- PDIA3 (protein disulfide isomerase family A member 3)
- NDRG1 (N-myc downstream regulated 1)
- GBE1 (1,4-alpha-glucan branching enzyme 1)
- ERRFI1 (ERBB receptor feedback inhibitor 1)
- HSPA5 (heat shock protein family A (Hsp70) member 5)
- GOLGB1 (golgin B1)
- GFPT1 (glutamine--fructose-6-phosphate transaminase 1)
- RNF43 (ring finger protein 43)
- TM9SF2 (transmembrane 9 superfamily member 2)
- FNDC3A (fibronectin type III domain containing 3A)
- DNAJC3 (DnaJ heat shock protein family (Hsp40) member C3)
- PRELID2 (PRELI domain containing 2)
- COG6 (component of oligomeric golgi complex 6)
- MGAT5 (alpha-1,6-mannosylglycoprotein 6-beta-N-acetylglucosaminyltransferase)
- RUNX1 (RUNX family transcription factor 1)
- NRIP1 (nuclear receptor interacting protein 1)
- AFF1 (ALF transcription elongation factor 1)
- LRCH1 (leucine rich repeats and calponin homology domain containing 1)
- SEC24D (SEC24 homolog D, COPII component)
- MYH9 (myosin heavy chain 9)
- BCLAF1 (BCL2 associated transcription factor 1)
- SERINC5 (serine incorporator 5)
- PTEN (phosphatase and tensin homolog)
- P4HB (prolyl 4-hydroxylase subunit beta)
- B4GALT5 (beta-1,4-galactosyltransferase 5)
- P4HA1 (prolyl 4-hydroxylase subunit alpha 1)
- DSPP (dentin sialophosphoprotein)
- HDAC4 (histone deacetylase 4)
- ARGLU1 (arginine and glutamate rich 1)
- FNIP1 (folliculin interacting protein 1)
- CD46 (CD46 molecule)
- TOP2A (DNA topoisomerase II alpha)
- NCKAP5 (NCK associated protein 5)
- GOLGA4 (golgin A4)
- SMAD3 (SMAD family member 3)
- HDLBP (high density lipoprotein binding protein)
- IFNGR1 (interferon gamma receptor 1)
- DSTN (destrin, actin depolymerizing factor)
- SNTB1 (syntrophin beta 1)
- SEC31A (SEC31 homolog A, COPII component)
- TMTC2 (transmembrane O-mannosyltransferase targeting cadherins 2)
- SBF2 (SET binding factor 2)
- ACBD3 (acyl-CoA binding domain containing 3)
- USP3 (ubiquitin specific peptidase 3)
- EFNB2 (ephrin B2)
- UBC (ubiquitin C)
- SPTBN1 (spectrin beta, non-erythrocytic 1)
- ARHGAP32 (Rho GTPase activating protein 32)
- KIF16B (kinesin family member 16B)
- RNF149 (ring finger protein 149)
- ABHD2 (abhydrolase domain containing 2, acylglycerol lipase)
- MCTP2 (multiple C2 and transmembrane domain containing 2)
- DIAPH3 (diaphanous related formin 3)
- KMT2C (lysine methyltransferase 2C)
- LRBA (LPS responsive beige-like anchor protein)
- GPRC5A (G protein-coupled receptor class C group 5 member A)
- MEIS2 (Meis homeobox 2)
- HYOU1 (hypoxia up-regulated 1)
- HELZ (helicase with zinc finger)
- PDIA4 (protein disulfide isomerase family A member 4)
- RHOBTB3 (Rho related BTB domain containing 3)
- FNDC3B (fibronectin type III domain containing 3B)
- FHIP1A (FHF complex subunit HOOK interacting protein 1A)
- GSE1 (Gse1 coiled-coil protein)
- PDIA6 (protein disulfide isomerase family A member 6)
- HIVEP3 (HIVEP zinc finger 3)
- OGA (O-GlcNAcase)
- PABPC1 (poly(A) binding protein cytoplasmic 1)
- ARHGEF12 (Rho guanine nucleotide exchange factor 12)
- HNRNPA1 (heterogeneous nuclear ribonucleoprotein A1)
- TXNIP (thioredoxin interacting protein)
- FOSL2 (FOS like 2, AP-1 transcription factor subunit)
- SEC61A1 (SEC61 translocon subunit alpha 1)
- CCNL1 (cyclin L1)
- USP47 (ubiquitin specific peptidase 47)
- MBOAT2 (membrane bound glycerophospholipid O-acyltransferase 2)
- PMM2 (phosphomannomutase 2)
- PJA2 (praja ring finger ubiquitin ligase 2)
- ZMYM2 (zinc finger MYM-type containing 2)
- FAT1 (FAT atypical cadherin 1)
- MAL2 (mal, T cell differentiation protein 2)
- SUCO (SUN domain containing ossification factor)
- PTBP3 (polypyrimidine tract binding protein 3)
- ZNF292 (zinc finger protein 292)
- ARID2 (AT-rich interaction domain 2)
- PDXDC1 (pyridoxal dependent decarboxylase domain containing 1)
- UBR2 (ubiquitin protein ligase E3 component n-recognin 2)
- PRRC1 (proline rich coiled-coil 1)
- EIF2AK3 (eukaryotic translation initiation factor 2 alpha kinase 3)
- CENPF (centromere protein F)
- COPA (coat protein complex I subunit alpha)
- MLEC (malectin)
- BHLHE40 (basic helix-loop-helix family member e40)
- CDC42SE2 (CDC42 small effector 2)
- PHC3 (polyhomeotic homolog 3)
- MON2 (MON2 regulator of endosome-to-Golgi trafficking)

Decreased expression (100):
- EPSTI1 (epithelial stromal interaction 1)
- LYZ (lysozyme)
- XAF1 (XIAP associated factor 1)
- RIGI (RNA sensor RIG-I)
- RABGAP1L (RAB GTPase activating protein 1 like)
- GMDS (GDP-mannose 4,6-dehydratase)
- B2M (beta-2-microglobulin)
- LCN2 (lipocalin 2)
- MX2 (MX dynamin like GTPase 2)
- SP100 (SP100 nuclear body protein)
- TSHZ2 (teashirt zinc finger homeobox 2)
- PLA2G2A (phospholipase A2 group IIA)
- RNF213 (ring finger protein 213)
- PTMA (prothymosin alpha)
- IFIT3 (interferon induced protein with tetratricopeptide repeats 3)
- TPT1 (tumor protein, translationally-controlled 1)
- RSAD2 (radical S-adenosyl methionine domain containing 2)
- STAT1 (signal transducer and activator of transcription 1)
- IFI6 (interferon alpha inducible protein 6)
- TMC5 (transmembrane channel like 5)
- HLA-B (major histocompatibility complex, class I, B)
- NPSR1 (neuropeptide S receptor 1)
- EGR1 (early growth response 1)
- STS (steroid sulfatase)
- EPHB2 (EPH receptor B2)
- DDX60L (DExD/H-box 60 like)
- SYNE2 (spectrin repeat containing nuclear envelope protein 2)
- IFIT2 (interferon induced protein with tetratricopeptide repeats 2)
- AREG (amphiregulin)
- JUN (Jun proto-oncogene, AP-1 transcription factor subunit)
- LOC102724023 (glutamine amidotransferase class 1 domain containing 3B)
- NCOA7 (nuclear receptor coactivator 7)
- PARP14 (poly(ADP-ribose) polymerase family member 14)
- CATSPERB (catsper channel auxiliary subunit beta)
- IGFBP3 (insulin like growth factor binding protein 3)
- ANXA2 (annexin A2)
- SLC12A2 (solute carrier family 12 member 2)
- ATP10B (ATPase phospholipid transporting 10B (putative))
- IFI27 (interferon alpha inducible protein 27)
- SAMD9 (sterile alpha motif domain containing 9)
- MT2A (metallothionein 2A)
- SSH2 (slingshot protein phosphatase 2)
- SPATA13 (spermatogenesis associated 13)
- CHST11 (carbohydrate sulfotransferase 11)
- PMP22 (peripheral myelin protein 22)
- SQSTM1 (sequestosome 1)
- SLC38A1 (solute carrier family 38 member 1)
- PTGR1 (prostaglandin reductase 1)
- RPL7L1 (ribosomal protein L7 like 1)
- OAS2 (2'-5'-oligoadenylate synthetase 2)
- MX1 (MX dynamin like GTPase 1)
- RAB7A (RAB7A, member RAS oncogene family)
- IFIH1 (interferon induced with helicase C domain 1)
- ITGA6 (integrin subunit alpha 6)
- MAML2 (mastermind like transcriptional coactivator 2)
- SPIDR (scaffold protein involved in DNA repair)
- TMSB10 (thymosin beta 10)
- TNFSF10 (TNF superfamily member 10)
- PRKCA (protein kinase C alpha)
- H1-0 (H1.0 linker histone)
- NT5C2 (5'-nucleotidase, cytosolic II)
- C6orf132 (chromosome 6 open reading frame 132)
- EIF2AK2 (eukaryotic translation initiation factor 2 alpha kinase 2)
- TFRC (transferrin receptor)
- GCLC (glutamate-cysteine ligase catalytic subunit)
- LLGL2 (LLGL scribble cell polarity complex component 2)
- ETS2 (ETS proto-oncogene 2, transcription factor)
- TRIO (trio Rho guanine nucleotide exchange factor)
- INPP4B (inositol polyphosphate-4-phosphatase type II B)
- ABCA1 (ATP binding cassette subfamily A member 1)
- TRIM56 (tripartite motif containing 56)
- KLF6 (KLF transcription factor 6)
- CLYBL (citramalyl-CoA lyase)
- BAIAP2L1 (BAR/IMD domain containing adaptor protein 2 like 1)
- PNPT1 (polyribonucleotide nucleotidyltransferase 1)
- FTL (ferritin light chain)
- ARHGEF38 (Rho guanine nucleotide exchange factor 38)
- ITGA1 (integrin subunit alpha 1)
- MUC13 (mucin 13, cell surface associated)
- POF1B (POF1B actin binding protein)
- MUC20 (mucin 20, cell surface associated)
- IFITM3 (interferon induced transmembrane protein 3)
- TM4SF1 (transmembrane 4 L six family member 1)
- ZMYND8 (zinc finger MYND-type containing 8)
- IFIT1 (interferon induced protein with tetratricopeptide repeats 1)
- ACTG1 (actin gamma 1)
- LY6E (lymphocyte antigen 6 family member E)
- PLSCR1 (phospholipid scramblase 1)
- ZNFX1 (zinc finger NFX1-type containing 1)
- ERBIN (erbb2 interacting protein)
- DDX60 (DExD/H-box helicase 60)
- FHIT (fragile histidine triad diadenosine triphosphatase)
- NF1 (neurofibromin 1)
- GPX2 (glutathione peroxidase 2)
- FARP1 (FERM, ARH/RhoGEF and pleckstrin domain protein 1)
- TNS4 (tensin 4)
- PARP4 (poly(ADP-ribose) polymerase family member 4)
- HCN1 (hyperpolarization activated cyclic nucleotide gated potassium channel 1)
- APOL1 (apolipoprotein L1)
- ZKSCAN1 (zinc finger with KRAB and SCAN domains 1)

Gene set: Rutin (trihydrate)_COLO 205
Rutin (trihydrate) perturbation in COLO 205 cell line (Tahoe Therapeutics)
